CPC006 RMUGS 6H-wortmannin-10.0
Homo sapiens, Enrichr library LINCS L1000 Chem Pert

Set type: genes differentially expressed after treatment with a drug or compound
Resource: https://clue.io/

Up-regulated or higher (35):
- AAK1 (AP2 associated kinase 1)
- ACTB (actin beta)
- APOA1 (apolipoprotein A1)
- ARHGAP25 (Rho GTPase activating protein 25)
- ARID5B (AT-rich interaction domain 5B)
- ASAH1 (N-acylsphingosine amidohydrolase 1)
- BABAM2 (BRISC and BRCA1 A complex member 2)
- BCR (BCR activator of RhoGEF and GTPase)
- BFSP2 (beaded filament structural protein 2)
- C2CD5 (C2 calcium dependent domain containing 5)
- C6orf62 (chromosome 6 open reading frame 62)
- CDH2 (cadherin 2)
- CENPM (centromere protein M)
- CHRNG (cholinergic receptor nicotinic gamma subunit)
- CLDN7 (claudin 7)
- COL1A1 (collagen type I alpha 1 chain)
- CPS1 (carbamoyl-phosphate synthase 1)
- DENR (density regulated re-initiation and release factor)
- DNMT3L (DNA methyltransferase 3 like)
- DNTTIP2 (deoxynucleotidyltransferase terminal interacting protein 2)
- DOCK2 (dedicator of cytokinesis 2)
- DSG2 (desmoglein 2)
- EIF4B (eukaryotic translation initiation factor 4B)
- FMO2 (flavin containing dimethylaniline monoxygenase 2)
- FOXI1 (forkhead box I1)
- NAXD (NAD(P)HX dehydratase)
- NOTCH1 (notch receptor 1)
- NR0B1 (nuclear receptor subfamily 0 group B member 1)
- NR0B2 (nuclear receptor subfamily 0 group B member 2)
- PKP3 (plakophilin 3)
- RFNG (RFNG O-fucosylpeptide 3-beta-N-acetylglucosaminyltransferase)
- RREB1 (ras responsive element binding protein 1)
- SPACA9 (sperm acrosome associated 9)
- TMEM267 (transmembrane protein 267)
- TRIM13 (tripartite motif containing 13)

Down-regulated or lower (59):
- ALDH3A2 (aldehyde dehydrogenase 3 family member A2)
- ANGEL2 (angel homolog 2)
- ARMC1 (armadillo repeat containing 1)
- ATP6V0E1 (ATPase H+ transporting V0 subunit e1)
- CAPG (capping actin protein, gelsolin like)
- CD163 (CD163 molecule)
- CPD (carboxypeptidase D)
- DNM1L (dynamin 1L)
- DTX2 (deltex E3 ubiquitin ligase 2)
- EFCAB11 (EF-hand calcium binding domain 11)
- EIF1AX (eukaryotic translation initiation factor 1A X-linked)
- ENDOU (endonuclease, poly(U) specific)
- EPAS1 (endothelial PAS domain protein 1)
- HMBS (hydroxymethylbilane synthase)
- HMOX1 (heme oxygenase 1)
- IER3IP1 (immediate early response 3 interacting protein 1)
- IFNA14 (interferon alpha 14)
- IMPG1 (interphotoreceptor matrix proteoglycan 1)
- ISG20 (interferon stimulated exonuclease gene 20)
- ITSN2 (intersectin 2)
- KCNA10 (potassium voltage-gated channel subfamily A member 10)
- KCNA2 (potassium voltage-gated channel subfamily A member 2)
- KDM5B (lysine demethylase 5B)
- KERA (keratocan)
- KIAA0509
- KIAA0513 (KIAA0513)
- KNG1 (kininogen 1)
- LDOC1 (LDOC1 regulator of NFKB signaling)
- LIMCH1 (LIM and calponin homology domains 1)
- MARS1 (methionyl-tRNA synthetase 1)
- MOG (myelin oligodendrocyte glycoprotein)
- NPEPL1 (aminopeptidase like 1)
- NPHS1 (NPHS1 adhesion molecule, nephrin)
- NPHS2 (NPHS2 stomatin family member, podocin)
- NPM3 (nucleophosmin/nucleoplasmin 3)
- NPR2 (natriuretic peptide receptor 2)
- NQO2 (N-ribosyldihydronicotinamide:quinone dehydrogenase 2)
- NR4A3 (nuclear receptor subfamily 4 group A member 3)
- NRG1 (neuregulin 1)
- P2RY13 (purinergic receptor P2Y13)
- PCBD1 (pterin-4 alpha-carbinolamine dehydratase 1)
- PDE4DIP (phosphodiesterase 4D interacting protein)
- PIP4K2A (phosphatidylinositol-5-phosphate 4-kinase type 2 alpha)
- PKLR (pyruvate kinase L/R)
- PPP1R14B (protein phosphatase 1 regulatory inhibitor subunit 14B)
- PUS7L (pseudouridine synthase 7 like)
- REEP4 (receptor accessory protein 4)
- RPA1 (replication protein A1)
- RREB1 (ras responsive element binding protein 1)
- SLC30A10 (solute carrier family 30 member 10)
- SLC38A6 (solute carrier family 38 member 6)
- SOX11 (SRY-box transcription factor 11)
- SYNRG (synergin gamma)
- TAPBPL (TAP binding protein like)
- TBX10 (T-box transcription factor 10)
- TFEB (transcription factor EB)
- TGFBR2 (transforming growth factor beta receptor 2)
- TSPAN4 (tetraspanin 4)
- VAMP3 (vesicle associated membrane protein 3)
